PSMB7
Homo sapiens, Harmonizome dataset CM4AI KOLF21J CRISPRi Gene Perturbation Atlas

proteasome (prosome, macropain) subunit, beta type, 7. The proteasome is a multicatalytic proteinase complex with a highly ordered ring-shaped 20S core structure. The core structure is composed of 4 rings of 28 non-identical subunits; 2 rings are composed of 7 alpha subunits and 2 rings are composed of 7 beta subunits. Proteasomes are distributed throughout eukaryotic cells at a high concentration and cleave peptides in an ATP/ubiquitin-dependent process in a non-lysosomal pathway. The encoded protein is a member of the proteasome B-type family, also known as the T1B family, and is a 20S core beta subunit in the proteasome. Expression of this catalytic subunit is downregulated by gamma interferon, and proteolytic processing is required to generate a mature subunit. A pseudogene of this gene is located on the long arm of chromosome 14. [provided by RefSeq, Jul 2012] (NCBI Entrez Gene Database, 5695)

Set type: gene perturbation
Association: gene-gene perturbation associations by differential expression of gene A following perturbation of gene B
Measurement: gene expression by RNA-seq

Increased expression (356):
SGPP2, ANPEP, ZNF853, INHBE, ALX3, LONRF2, TGFBR3L, CD52, CSGALNACT1, CLIC6, EBI3, FOXB1, ADRA1A, STYK1, ADCK5, LMO2, GHR, RSPH1, ALPK1, SEMG1, IRF6, SLIT1, LRRTM2, CHGB, SLC5A4,
NME8, STAT4, LRRC51, CRISPLD2, ITIH4, PAX7, SYCP3, AADACL3, FAM3A, PRX, LYVE1, VSTM2B, ALOX12, LRRTM1, IL22RA1, SPINK2, CABP4, C1orf116, TSGA13, HGD, NCF2, GFRA3, ERN2, NOD2, PEAR1,
ZNF408, COL8A1, SLC44A4, GABRA6, DIO1, TAS2R19, OVCH2, REM2, LOC105378220, CFAP54, ARHGEF25, UPP2, FIBCD1, DNAH2, NPB, PCDHGA12, ATP8B4, PARP10, RPS6KA4, ASB14, RSPO2, CC2D2B, ADAMTSL2, GPR22, MOAP1,
SERF1B, SERF1A, RFPL2, C16orf89, SUSD2, TRPV6, C3orf22, ARRDC4, TWIST1, CATSPERQ, PANK4, RHCE, GBGT1, PAN3, APOBEC3G, SMTNL2, HTR3E, CNGA4, LTB, WDR93, ZAR1L, HAL, PABPC1L2B, IL1R2, GTSF1,
RCAN3, USP6, SLC67A1, TEX53, C1orf232, MINDY4B, TMEM225B, INSYN2B, SLC49A3, PTGR3, CFAP119, HJV, FHIP2B, CCN5, SLC7A14, OTOF, BGN, CCR8, GJD3, C1QTNF9, SCARA5, SYCP2, AKAP3, ZNF517, COL7A1,
ABCC3, MYBPHL, CSRP1, NAPSA, PARP3, SLC6A1, IZUMO1, C1orf53, SLC26A3, PI15, ZNF98, FAM3B, HAPLN1, ZIC1, NR1I3, IDO2, CD79B, IRF9, LTBP2, GDA, MTNR1B, PCDHA6, SCRG1, ACTL8, PVRIG,
DPF3, FPR3, ADGRE1, RNF222, AMH, PAOX, CRYBA1, MXRA5, SPEF1, ARHGEF37, GPR12, LRRC19, CHRNA4, IL12A, NUTM2G, POU3F2, POU3F4, KCTD11, FSTL3, ZNF750, DEFB134, RELN, ZNF534, TPPP3, CERCAM,
SFN, MAGEA9B, GDAP1, UBE2QL1, RGS11, SLC6A17, CALHM2, WFDC5, CAMK2A, PIH1D2, CYP2C18, KLF5, OR2V2, PDE2A, RNF112, DRD5, RHPN1, ZFP92, MAB21L2, TEKT3, CCDC183, ECE2, STBD1, PCDHGA3, CCL25,
AKR1B15, PCDHGA4, RNFT1, PLD6, FGF18, SFTA2, ETV3L, PCDH20, ZNF774, DKK2, LAMB4, CREB5, CPN1, SERPINB3, BHMT, SMPD2, SELENBP1, GOLGA8K, TRHR, CHST2, UPK2, FXYD3, PITX2, OR6B1, VPREB3,
CORIN, PSTPIP1, GOLGA8T, AZU1, SERPINB8, MMAA, GPR61, SLC8A3, TSKS, MSMP, GLDN, ANKRD7, KCTD16, QRFP, TRAM1L1, TYMP, RIN2, DAGLA, LRRC3, SHISA3, EXD1, PPP1R3C, PADI2, PPP1R3D, EMSY,
GCDH, CMYA5, EIF1AD, CCL28, SLC8B1, NAPRT, ADCK2, RERE, SNF8, EME2, SLC15A3, LSMEM2, TFEB, DYRK4, CDCA2, BBS2, SLC35A5, MDP1, DAPK1, EPHX1, TMEM50A, RUFY2, CKAP2L, SLC4A9, IGSF23,
LRRFIP1, COP1, SPDYE10, ITPKB, ZNF26, GOT2, PDGFD, VGF, TTC8, SNX21, STX19, RYBP, ZFR2, PRPS1, PURB, POLR2C, LCOR, DOC2A, CDCA7L, GLMP, CUL9, NKD1, GORAB, FBXO24, CFAP57,
F3, ZNF488, ASCC1, GRM1, CHD1, RELL2, USP51, MINDY1, PRKCD, ITGA3, ZKSCAN3, IL1RAP, COQ7, NKAIN4, MYRF, SPATA2, FBXW7, DTD2, ZNF672, RBMS2, ZC3H18, RCBTB2, EIF4E, DNAJC11, JMY,
VPS13B, AKIRIN2, DCTD, INAFM2, TPX2, KNTC1, RAD51, DYNC2I2, COL27A1, CACFD1, RANBP17, ATF2, DPH6, RABGGTB, COPG2, TMEM154, UCP2, SPIB, ALG9, NUP133, DOCK2, QSER1, GOLT1A, ARHGAP23, AGO4,
ZMAT5, ALKAL2, BICRA, BRSK2, DNAAF2, SLC25A22

Decreased expression (164):
OTX2 ZNF571 CAV3 WDR82 GAMT BMP6 LIN7B KCNC3 ONECUT2 BIN1 PAPSS1 ING4 MECOM PRSS16 PRRG4 DNAH5 KCNK10 PDGFRA PCDHA9 TMSB15B ZNF630 CASR LEAP2 CYP3A7 TRIM68
PLCXD2 KRTDAP TNMD SPNS2 ARRDC2 TBX15 ZBTB47 CA4 CXCL3 CEP19 ASPG CACNA1E RASSF1 SPOCD1 KCNAB3 ARHGDIG MAFB RHOB OGFOD2 PVALB SLC10A4 ASNS COLGALT2 ZNF671 CDHR2
ZBTB7C ODAD4 MPND ZNF350 GPR108 PCSK1 GPR146 CALHM6 ABITRAM ARMC7 SLC35A2 HTR1D LIG4 FUZ OR3A2 HHIP HID1 H2BC18 SCAND3 GP6 AP4B1 CA14 CCM2 PSMD5 THAP11
KDM5A ADISSP ZCCHC4 PRSS8 MERTK LACC1 NRSN2 ZDHHC23 BCKDHA MPZL3 TIGD7 XPNPEP1 PACS1 MUS81 LEFTY1 NOP9 CCND3 COA5 CCT2 TATDN3 NIT1 E4F1 KIF5A NUP42 EIF2D
DNAH11 SRP9 TIPARP NFS1 CNBP YIPF6 EIF3F POLR2L UNG AGRN PLEKHM1 CEP41 EPS8L2 PROCR ACIN1 OSBPL5 SLC67A2 LRRC37A3 WNT2B C22orf39 PDHB DNALI1 PPP1R12C GRIN2B CENPS
TMEM276 GTF3C3 CIAO2A USP38 DGLUCY NDUFA1 TBC1D16 TMCO1 EDEM3 TMUB2 ZNF605 PIGBOS1 ZBTB1 FABP5 TK2 IFFO2 FABP7 GFPT2 HESX1 SNRPA ZCCHC10 ARNT2 LYAR BICC1 MARCKS
COX17 MAP1B POLE4 CD200 RP9 SNX19 ITGA2 ACAD8 MAPK8 SLC7A5 HS3ST3A1 MOCS3 ASPSCR1 IRS1
